Set: Rp1 KO mouse GSE128 sample 1777
Species: Mus musculus
Database: Enrichr library Gene Perturbations from GEO
Study: GSE128
Set type: genes differentially expressed after knockdown, knockout, mutation or overexpression of the named gene
Resource: http://www.ncbi.nlm.nih.gov/geo/

Up-regulated or higher (326):
Wdtc1, Hnrnph1, Scd2, Rnf145, Syp, Crybb2, Rragc, Sptssa, 2900097C17RIK, Smarca4, Mat2a, Cited2, Ndrg1, Cfl1, Pfdn2, Rom1, Ap1s1, Rnf167, Kmt2a, Snap25, Plac9, Ptp4a3, Crygd, Anxa1, Rpl37a,
Sec14l1, Tkt, Gnat2, Zranb1, Ndufa9, Guk1, Mef2d, Hr, Fabp5, Serpina3n, Zc3h3, Mt3, Arpc4, BC094435, Mypop, Ghitm, Rap1gap, Gpr27, Grcc10, Bscl2, Vbp1, Hmox1, Gm11847, Gdap1, Pabpn1,
Pde6g, Crygb, Acly, Reln, Tspyl4, Cpt1a, Limk1, Trpc4ap, Qdpr, Igsf8, Atp6v1g1, Guca1a, Itpk1, Lgmn, Dctn1, Stmn1, Cacna2d3, Mfge8, Slc9a1, Amy1, Ubp1, Rere, Ganab, Spg21, Kcnab2,
Ca2, Nr1d2, Arf1, Matr3, Bfsp1, Git1, Tspo2, Ift88, BC037034, Strap, Armc1, Srsf2, BC017643, Nav2, Azin1, Socs5, Eif2s3x, Tagln2, Zfand5, Ppp3cc, DXErtd242e, Mrfap1, Supt6, Rab5a, Slc25a4,
Tuba3b, Hnrnpl, Lamtor5, Tnpo1, Gm9292, Igf1r, Wbp2, Hsp90ab1, Stom, Hgs, C78339, Csprs, Rbm42, GM19558, Uba2, Med27, Sncb, Mt2, Elp3, Ilf3, Reep6, Arl6ip1, Vax2, Ap4s1, Usp33,
Htra1, Gm9222, Slc25a19, Rnaset2a, Gpr12, Agpat5, Vtn, Hdlbp, Atp9a, Htra2, Trim37, Neurod1, Try10, Snrpb, Uqcrb, Ptms, Arl2bp, Hmgn2-ps1, Laptm4a, Atp6v0e2, Ddx5, Wdr1, Cadps, App, Dnm1l,
Map1lc3a, Rps27, Rufy3, Rpl5, Stxbp1, Hsd3b7, Col4a2, Gatd3a, Rmnd5a, Pdap1, Copb2, Arl6, Nlk, Slc25a25, Cnga1, Snta1, Mip, Rpl21, Gtpbp2, Ybx1, Sod1, Necap1, Eif4a2, Itm2b, Epc1,
Ly6c1, Rpl7, Snx3, Pla2g1b, Rbm3, Ubc, Plk3, Ftl1-ps2, AI314034, Jund, Igf1, Zfp385a, Sgk1, Atp5c1-ps, Ugt1a10, Nomo1, Pde6b, Calm2, Eftud2, Pigt, Mapre2, Ergic3, Tpt1, Slc3a2, Rpl7a,
Adrm1, Hint1, Ctsd, Atf4, Ppp1r18, Krtap13, Cryaa, Syt1, B4galt1, Ybx3, Ddb1, Scg2, Zfp94, Tef, Cryab, Bsdc1, Rpa1, Rpl10, Mir686, Camsap1, Thy1, Csf1r-ps, Ctps1, Xist, Fbxl5,
Cryge, Aldh1a1, Cltc, Nop53, Pcbp4, Yipf4, Tulp1, Rxrb, Ywhaz, Spock2, Uqcc1, Dmpk, Aplp2, Hspa4l, Dbi, Krt86, Cdkn1c, Klc1, Gltp, Gorasp2, Cnih1, Gstm1, Gpr162, Dnm1, Hap1,
Degs2, Sparc, Stard10, Hdgf, Gng5, Cep350, Add1, Qrich1, Crygc, Pkm, Srsf6, Eno2, Etnk1, Ece1, Gabarapl1, Dipk2a, Baz2a, Pcbp2, H2-T18, Sumo3, Cstpp1, Opn1sw, Ddx39b, Eif4g3, Fkbp3,
Ier3, Prpsap2, Psd, Sf3a2, Vps28, Pisd, Pitpnm1, Cct7, Eif5, Clu, Rnf208, Gnai2, Scn1b, Eif3c, Pygm, Ddhd1, Hcls1, Crygs, Unc119, Tspan7, Lpcat1, Fbxw5, Pacsin1, Ubl3, Gm44502,
Or13j1, Pkd1, Gpi1, Gaa, Tuba8, Rho, Plekhb2, Gsk3a, Dcaf12, Cd24a, Ube2v1, Sar1a, Srsf11, Polr2a, Fbxo9, Slc6a1, Mgat1, Ythdc1, Dnaaf10, Scarb1, Pdhb, Prepl, Cryba1, Ppa1, Psmd3,
Smdt1

Down-regulated or lower (274):
2510002D24Rik 2610042L04Rik 4833439L19Rik 6430706D22Rik Abca4 Abhd14a Abi1 Actb Actg1 Adam28 Ago2 Ahcyl1 Alas2 Aldoa Aldoc Anapc11 Ank3 Ankrd33b Ap1b1 Ap2a2 Apbb1 Arfgef1 Arglu1 Arhgap1 Arpc2
Arxes2 Ash1l Atad2b Atox1 Atp5f1a Atp5f1c Atp5f1e Atp5if1 Atp5mj Atp5mk Atp5pf Atp5po Atp6v0c Atp6v1a Atp6v1b2 AW549877 Basp1 Bdkrb1 Bzw2 Hpca Cadm1 Camk2b Cdk2ap2 Celf4 Chchd10
Chd4 Chd8 Chrac1 Clptm1 Cog6 Cops3 Cox6a1 Cox6c Cox7a2 Cox7c Cript Cst3 Ctnnd2 Dct Dctn5 Ddx17 Ddx3y Dennd5a Dstn Dync1h1 Dynll1 Dynlt1a Eef1a1 Eif1b Eif2s3y
Eif3g Elob Eml5 Eno1b Epb41 Ewsr1 Ext2 Fam98a Fmc1 Fth1 Gabarap Gabrr1 Gapdh Get3 Glo1 Gm10221 Gm10845 Gm2897 Gm3724 Gm4354 Gm6570 Gnai3 Gnas Gnat1 Gnb1
Gnb2 Gnb3 Gng3 Gpc1 Gps1 Grina H2bc4 H3f3b Hba-a1 Hba-a2 Hbb-b1 Hbb-b2 Hcfc1r1 Herc1 Hif1a Higd2a Hmgn1 Hnrnpm Hpcal1 Hprt1 Hsbp1 Hsd17b12 Hspd1 Idi1 Igf2
Immp1l Impdh1 Ip6k1 Isca2 Ist1 Itm2c Bri3 Jkamp Jtb Kdelr1 Kdm3b Lamp1 Ldha LOC674800 Lrba Lrrc8a Lsm7 Lypla2 Maf1 Maged1 Mapt Marchf6 Mdh2 Mien1 Mllt11 Pfn2
Mprip Mrpl34 Mxd4 Mycbp2 Myl12a Myl12b Naa60 Nbr1 Ncam1 Ndfip1 Ndn Ndufa7 Ndufc1 Nipsnap2 Nnat Nrep Nudt14 Ociad1 Parp2 Pax6 Pcp2 Pcp4 Pdc Pea15a Pgam1
Pgk1 Pla2r1 Pld3 Pnp Pnrc2 Polr2g Polr2k Pomp Ppia Ppp2r1a Pptc7 Prelid1 Prkar1a Prp2 Prph2 Psma3 Psma6 Psmb3 Psmd8 Pura Rab28 Rad21 Ran Rcan3 Rev3l
Rnasek Rnf10 Sag Rpl3 Rpl34 Rpl37 Rpl41 Rpl6 Rpl8 Rplp0 Rps11 Rps16-ps2 Rps2 Rps23 Rps24 Rps26 Rps27rt Rps28 Rps3 Rps6 Rps7 Rsl1d1 Rsrp1 Rtn4 Rundc3a
Selenbp2 Selenof Selenot Skp1 Slc22a17 Slc32a1 Slc35b1 Snap47 Snhg6 Snrpd2 Snx21 Spats2 Sppl3 Sprr1b Ssna1 Ssu72 Stk40 Stoml2 Tagln3 Tango2 Tgds Timm44 Timp3 Tmem106c Tmem119
Tmem229b Tmem35b Tmem70 Tmsb10 Top1 Trappc2l Tuba1a Tuba1b Tuba1c Tubb2a Txn1 Txndc5 Ubb Ube4b Ubl5 Uqcrh Uqcrq Ypel3 Ywhag Ywhaq Zfp322a Zfp960 Zfr
